Organism: Homo sapiens
Source: Enrichr library LINCS L1000 Chem Pert Consensus Sigs
Set type: genes differentially expressed after treatment with a drug or compound
Resource: https://maayanlab.cloud/sigcom-lincs/#/Download

Up-regulated or higher (245):
ABCG2, ABLIM1, ACAT2, ACSL6, ACTN1, ACYP2, ADD3, AK4, AKR7A2, ALAS2, ALDH1A2, ALDH3A1, ALDH5A1, ANO1, ANP32E, ANXA1, APOC2, AQP9, ARG1, ARHGDIB, ARHGEF3, ASCL1, ASRGL1, AZIN1, B4GALT6,
BAMBI, BBOX1, CADPS2, CAPZB, CARHSP1, CCNG1, CD200, CD59, CDC42, CDH2, CDH3, CETN2, CHI3L2, CHL1, CHPT1, CIAO3, CLEC11A, CMPK1, CNIH1, CNOT8, COBL, COL15A1, COX4I1, COX6B1, CPVL,
CRAT, CRYL1, CSGALNACT1, CSTA, CTNNA2, CXCL5, CXCL8, DACH1, DAZAP2, DHCR7, DHRS3, DHTKD1, DIO2, DIRAS3, DLK1, DLST, DNAJB9, DRC9, E2F2, EAPP, EDN3, EGLN1, EGR3, EIF2S3, EIF3I,
ELOVL2, ENTPD1, ERGIC3, EYA2, F5, FABP7, FAXDC2, FCN1, FGF13, FGF9, FGFR4, FYB1, FZD3, GABRP, GATM, GGH, GLUL, GNAS, GPM6A, GPM6B, GREB1, GYPC, HACD3, HIPK3, HLA-DQA1,
HMGCS1, IARS2, ID4, IDH2, IDI1, IER3, IFITM1, IGFBP2, IGFBP5, IL1RN, IQCK, IQGAP2, ITGB3, KDM3A, KIF20A, KIF5C, KLK10, KLK6, KRT81, LAGE3, LCK, LDLR, LDLRAD4, LGALS3, LGR5,
LILRA2, LMO2, LMO4, LRIF1, LTF, LY86, MAFB, MAL, MATN2, MGP, MMP12, MMP9, MPPED2, MSMO1, MSRA, MSX1, MTMR11, NCF2, NDRG2, NEK2, NFIB, NHERF1, NME4, NOD2, NOL4,
NSDHL, NUDT21, NUSAP1, ODAM, OLFM4, PADI2, PBX1, PCCA, PEG3, PELI2, PGAM1, PHLDA1, PI3, PILRA, PITX1, PLAGL1, PLSCR1, PLSCR4, PMP2, PNMA1, PNRC1, PPBP, PRKCA, PRKCH, PRKCQ,
PRMT1, PROM1, PSMD3, PTTG1, QPCT, R3HDM4, RAB11A, RAD23B, RARRES1, RBBP4, RBBP7, RBP1, RELB, RHCG, RNF167, RNH1, ROBO1, RORA, RUBCNL, S100A10, S100A12, S100A7, S100P, SATB2, SCAMP1,
SCD, SCP2, SCYL2, SELENOT, SELL, SERPINA3, SERPINB5, SERPINB7, SERPINB9, SIAH2, SLC14A1, SLC47A1, SLC4A1, SLC6A14, SNCA, SORD, SPARC, SPARCL1, SPP1, SQLE, SRC, SSX2IP, STAR, TACSTD2, TBX3,
TCN1, TLR4, TNFAIP3, TNFSF10, TOM1L1, TPX2, TRAPPC3, TREM1, TRH, TRPS1, TSPAN5, TSPYL5, TUBA1A, TUBB2A, TYRP1, UQCRC2, VCL, ZFP36L2, ZNF185, ZNF226

Down-regulated or lower (245):
KANK1 MZB1 ADH1B SLC38A2 ADARB1 ZNF160 CLEC3B TWIST1 CAV1 TUFT1 ATP8B1 LY6E COMP LRRC15 CNPY3 RIN2 SDC4 NNMT EPB41L4B RBCK1 CPE SFTPD SCGB2A1 HOXD1 NOTCH2
RHOBTB3 AXL SGK1 SLC34A2 PLEKHM1 PCGF3 RPS6KA2 CYP4B1 C4BPA PLXNB2 CCT5 EXOSC10 SFTPC PXDC1 HSD17B2 C2CD5 MAOA INA SLC16A6 MGLL FUT8 APOD NDUFS6 FRZB LOX
FBLN1 QSOX1 CBS SDC1 JUP NOTCH2NLA IPO9 AKR1C3 NXN MT1M PLAAT3 PTPRM FAP C1QA PDE9A DAAM2 MSANTD2 SLC29A1 TPSB2 SLCO4A1 MYH10 MET MTRR REEP1 TRIB3
RRBP1 RTN2 ASS1 P3H2 IRS2 CPB1 ORC1 HK2 MEST IPO13 CAVIN3 TENT4A LAMA4 NR4A2 PLXND1 NOP56 SCGB1D2 PPP3CA FCN3 AMOTL2 ANXA4 PCOLCE AKR1B1 COL16A1 PTP4A3
SLC43A3 CXCL2 PFKM TFPI2 CDK5RAP3 FBXW12 RUNX1 SPECC1L DNAJA3 NEDD4L CACNA2D2 PDGFRL ASL SERTAD2 ADGRF5 LPCAT1 CXCL9 NAV2 FST ASNS PAFAH1B1 SVEP1 SDHA TTC39A HAUS2
SLC7A5 CELSR1 TNFRSF21 NVL BICC1 STK38 GLT8D2 BTG3 MN1 CHAC1 GREM1 EHD2 INPP4B MMP2 LPAR1 RARRES2 MECOM PPP1R1A FUT1 PIEZO2 RGS16 PPP1R3C CRYAB AKR1C2 DAPK1
KCNS3 CPA3 UGT2B17 ANOS1 PMM2 ADIRF PMP22 RCAN2 FLRT3 MTCL1 PPARG FASN SLPI PXDN ENPP1 WDR13 ATP2A3 ABCC4 ZBTB20 WSB1 SUPV3L1 CFD APMAP EXT1 PRRC2C
LAMA5 SLC39A8 CTBP2 SHROOM2 STC2 BEX3 SIK1 CD55 DOCK9 PCNA INHBA FEZ1 CASP10 PRODH JCHAIN DUSP1 SPINK1 ELN IDO1 STEAP3 CD40 RPS4Y1 PPFIA1 CTNND1 PHLDA3
DLC1 C1QB SNAI2 ZNF638 MFAP4 FADS3 CTSA NECTIN3 MPRIP SLC35D1 SFTPB BCAT2 FGG MLPH ARNT2 CAMKK2 TNK2 SRD5A1 SLC38A1 CP SLC20A1 TMPRSS3 FOLR1 SFTPA2 LGALS3BP
TRIO PFKL L1CAM DEGS1 ID1 GAREM1 AKR1C1 SYNPO CXCL14 CBX1 SOCS1 TPSAB1 DOCK4 STAB1 ODC1 SCUBE2 MFAP2 HDC CYB5A FKBP4

Set: Lorcaserin
